Gene set: CPC006 HA1E 6H-BRD-K92317137-10.0
Species: Homo sapiens
Database: Enrichr library LINCS L1000 Chem Pert
Set type: genes differentially expressed after treatment with a drug or compound
Resource: https://clue.io/

Up-regulated or higher (215):
CLDN7, CFH, CDV3, CIAO3, NMT1, CLEC16A, HNF4G, ABRAXAS2, AP1S1, AKR7A2, CYP46A1, TAF4, FBXL12, COPZ2, SPICE1, EMC7, PLS1, DTNA, CACNB2, ANXA4, EN1, TLCD3A, TKFC, AQP1, PRDM13,
ARHGAP19, GYG2, DYNC1LI1, AK2, FSCN1, FAIM, IGFBP1, ARHGAP35, HNRNPDL, FBL, HIGD1B, ARHGAP33, VWA7, HIGD2A, RER1, ZC3H7B, UTP25, JPT2, PLCE1, ADH5, EPOR, CCDC144A, ABCC6, HSP90B1, CEP76,
DHRS12, GPATCH1, DERA, HOXB8, AASS, LHX1, GAPDH, GRN, EHD1, REEP5, AURKA, ATP6V0A2, RETREG2, ANGPT2, MELK, POLD4, TBC1D9, KIF5C, ECHDC1, KCNJ3, UGT8, MNAT1, CENPI, HERC6, AKR1B1,
PTK2B, ITFG2, PSMB8, DSG2, PTMA, GP5, IFT122, ABCA4, TAPBPL, ABCA3, FAM149B1, NABP1, ATG12, PRPF18, APOO, ATP11A, ABCA5, REG1CP, H4C4, ARHGAP22, EDEM3, PTN, ANKRA2, AKAP8L, LAP3,
CTF1, NOTCH1, ABCA2, ACO2, GLRX3, MYOZ2, AMZ2, DUSP5, SIRT3, SYNGR3, CALM3, PRCP, DPM2, EZH2, MRPL11, TMEM97, PAX4, OR10H2, ZNF586, ARL6IP1, HGD, ELAVL1, ADCY2, BTN2A2, ARRB2,
C5, PRKAG2, PLCB3, PKP3, BIN2, PPM1B, NREP, HEMK1, ARHGAP28, AOC4P, CYP1A2, NABP2, SIGLEC8, DDX28, ERG, CD44, CALD1, AP1S2, BSPRY, ANKRD10, EED, OXSR1, CDC25B, FOXC2, CD4,
CNPY2, GTF2H3, BCLAF1, ANAPC13, C11orf71, CCDC59, ELAC2, PBX1, GABRB3, MTERF3, CCND3, DVL1, AP2S1, DAG1, CCL25, B3GNT1, KLHL21, PHGDH, RHOV, ARL4C, BIRC2, PPP1CC, BRCA2, IGHM, EIF1AX,
RAD50, PDGFRA, CYLD, ADCYAP1, HNRNPAB, FLJ42627, CASP1, KPNB1, GPR107, HAVCR1, MAST2, C2orf42, ATP5F1C, MPIG6B, ABCA1, APOE, NKAPD1, C6orf47, ABCA6, CTRB2, CCR9, BBX, ESR1, DICER1, SH3BP5,
CENPC, CHMP1B, TCP10L3, PMEPA1, GFAP, CD84, HADHA, APOC1, GOLGA2, CPD, CAPRIN1, SEC63, ALDH3A1, HSPH1, UBE2C

Down-regulated or lower (148):
- CRYBB1 (crystallin beta B1)
- DAXX (death domain associated protein)
- PTGDR (prostaglandin D2 receptor)
- ITGB6 (integrin subunit beta 6)
- ATP8A1 (ATPase phospholipid transporting 8A1)
- LIPA (lipase A, lysosomal acid type)
- CD24 (CD24 molecule)
- MAPKAPK2 (MAPK activated protein kinase 2)
- GNA12 (G protein subunit alpha 12)
- ARHGEF18 (Rho/Rac guanine nucleotide exchange factor 18)
- FERMT2 (FERM domain containing kindlin 2)
- ST8SIA3 (ST8 alpha-N-acetyl-neuraminide alpha-2,8-sialyltransferase 3)
- CCL4 (C-C motif chemokine ligand 4)
- GABBR2 (gamma-aminobutyric acid type B receptor subunit 2)
- CHRNA4 (cholinergic receptor nicotinic alpha 4 subunit)
- CACNA1A (calcium voltage-gated channel subunit alpha1 A)
- CDK9 (cyclin dependent kinase 9)
- CD52 (CD52 molecule)
- STAP2 (signal transducing adaptor family member 2)
- SLF2 (SMC5/6 complex localization factor 2)
- LYRM1 (LYR motif containing 1)
- ABCE1 (ATP binding cassette subfamily E member 1)
- TRPM3 (transient receptor potential cation channel subfamily M member 3)
- PPIE (peptidylprolyl isomerase E)
- TNFRSF21 (TNF receptor superfamily member 21)
- NR4A3 (nuclear receptor subfamily 4 group A member 3)
- CD86 (CD86 molecule)
- BCL2A1 (BCL2 related protein A1)
- FBXO11 (F-box protein 11)
- CAPRIN1 (cell cycle associated protein 1)
- CSNK2A1 (casein kinase 2 alpha 1)
- HBB (hemoglobin subunit beta)
- OAZ2 (ornithine decarboxylase antizyme 2)
- PRUNE1 (prune exopolyphosphatase 1)
- ZSCAN18 (zinc finger and SCAN domain containing 18)
- LPCAT4 (lysophosphatidylcholine acyltransferase 4)
- CASP3 (caspase 3)
- CHL1 (cell adhesion molecule L1 like)
- COPB2 (coat protein complex I subunit beta 2)
- PPIA (peptidylprolyl isomerase A)
- CEBPB (CCAAT enhancer binding protein beta)
- B9D2 (B9 domain containing 2)
- APRT (adenine phosphoribosyltransferase)
- JMJD6 (jumonji domain containing 6, arginine demethylase and lysine hydroxylase)
- ARID5B (AT-rich interaction domain 5B)
- CPNE6 (copine 6)
- HROB (homologous recombination factor with OB-fold)
- ATP7A (ATPase copper transporting alpha)
- H2BC5 (H2B clustered histone 5)
- RECK (reversion inducing cysteine rich protein with kazal motifs)
- ACOT7 (acyl-CoA thioesterase 7)
- GRAMD1C (GRAM domain containing 1C)
- PLEKHH3 (pleckstrin homology, MyTH4 and FERM domain containing H3)
- BCLAF1 (BCL2 associated transcription factor 1)
- NRCAM (neuronal cell adhesion molecule)
- CD1E (CD1e molecule)
- API5 (apoptosis inhibitor 5)
- ACKR4 (atypical chemokine receptor 4)
- LILRB3 (leukocyte immunoglobulin like receptor B3)
- BAD (BCL2 associated agonist of cell death)
- NAV2 (neuron navigator 2)
- EYA2 (EYA transcriptional coactivator and phosphatase 2)
- RADX (RPA1 related single stranded DNA binding protein, X-linked)
- FGFR1 (fibroblast growth factor receptor 1)
- EGOT (eosinophil granule ontogeny transcript)
- CCL17 (C-C motif chemokine ligand 17)
- ATP6V1D (ATPase H+ transporting V1 subunit D)
- AUP1 (AUP1 lipid droplet regulating VLDL assembly factor)
- CCDC91 (coiled-coil domain containing 91)
- NRP1 (neuropilin 1)
- GRIK3 (glutamate ionotropic receptor kainate type subunit 3)
- DNAJC6 (DnaJ heat shock protein family (Hsp40) member C6)
- POP4 (POP4 ribonuclease P/MRP subunit)
- ARHGEF16 (Rho guanine nucleotide exchange factor 16)
- ID4 (inhibitor of DNA binding 4)
- BORA (BORA aurora kinase A activator)
- RPN1 (ribophorin I)
- EGFR (epidermal growth factor receptor)
- L1TD1 (LINE1 type transposase domain containing 1)
- PPFIBP2 (PPFIB scaffold protein 2)
- HEBP1 (heme binding protein 1)
- OXA1L (OXA1L mitochondrial inner membrane insertase)
- ITGB5 (integrin subunit beta 5)
- CCR4 (C-C motif chemokine receptor 4)
- CLEC7A (C-type lectin domain containing 7A)
- LPGAT1 (lysophosphatidylglycerol acyltransferase 1)
- C2 (complement C2)
- EIF5A (eukaryotic translation initiation factor 5A)
- CYSLTR2 (cysteinyl leukotriene receptor 2)
- IL1R1 (interleukin 1 receptor type 1)
- CD7 (CD7 molecule)
- RTN2 (reticulon 2)
- IL6 (interleukin 6)
- ABAT (4-aminobutyrate aminotransferase)
- ERG28 (ergosterol biosynthesis 28 homolog)
- NR1H2 (nuclear receptor subfamily 1 group H member 2)
- CALCB (calcitonin related polypeptide beta)
- MAGOHB (mago homolog B, exon junction complex subunit)
- CREBL2 (cAMP responsive element binding protein like 2)
- ALMS1 (ALMS1 centrosome and basal body associated protein)
- CFLAR (CASP8 and FADD like apoptosis regulator)
- KRT16 (keratin 16)
- HGF (hepatocyte growth factor)
- NOTCH2 (notch receptor 2)
- DTX2 (deltex E3 ubiquitin ligase 2)
- NOS2 (nitric oxide synthase 2)
- ARHGAP33 (Rho GTPase activating protein 33)
- CDC14A (cell division cycle 14A)
- TANC2 (tetratricopeptide repeat, ankyrin repeat and coiled-coil containing 2)
- JADE2 (jade family PHD finger 2)
- ATP2B1 (ATPase plasma membrane Ca2+ transporting 1)
- AAMDC (adipogenesis associated Mth938 domain containing)
- NUP133 (nucleoporin 133)
- DOCK6 (dedicator of cytokinesis 6)
- PDE4DIP (phosphodiesterase 4D interacting protein)
- IL22RA1 (interleukin 22 receptor subunit alpha 1)
- LSR (lipolysis stimulated lipoprotein receptor)
- CRELD1 (CRELD disulfide isomerase 1)
- FHL1 (four and a half LIM domains 1)
- CSPG4 (chondroitin sulfate proteoglycan 4)
- ASB1 (ankyrin repeat and SOCS box containing 1)
- ASS1 (argininosuccinate synthase 1)
- PHC1 (polyhomeotic homolog 1)
- DAG1 (dystroglycan 1)
- COPS7B (COP9 signalosome subunit 7B)
- ATP6V1G1 (ATPase H+ transporting V1 subunit G1)
- ZSCAN2 (zinc finger and SCAN domain containing 2)
- DLX5 (distal-less homeobox 5)
- PTPN22 (protein tyrosine phosphatase non-receptor type 22)
- KCNJ16 (potassium inwardly rectifying channel subfamily J member 16)
- ARHGAP32 (Rho GTPase activating protein 32)
- ID3 (inhibitor of DNA binding 3)
- COMT (catechol-O-methyltransferase)
- CDK13 (cyclin dependent kinase 13)
- GOLPH3 (golgi phosphoprotein 3)
- AGXT (alanine--glyoxylate aminotransferase)
- PREPL (prolyl endopeptidase like)
- COPS8 (COP9 signalosome subunit 8)
- CALCRL (calcitonin receptor like receptor)
- IMPDH1 (inosine monophosphate dehydrogenase 1)
- GUCA2B (guanylate cyclase activator 2B)
- ARHGAP26 (Rho GTPase activating protein 26)
- HAND2 (heart and neural crest derivatives expressed 2)
- STAT5B (signal transducer and activator of transcription 5B)
- HUS1 (HUS1 checkpoint clamp component)
- ELK1 (ETS transcription factor ELK1)
- ATRN (attractin)
- TALDO1 (transaldolase 1)
